Organism: Mus musculus
Source: Enrichr library RNAseq Automatic GEO Signatures Mouse
Set type: genes differentially expressed between conditions of a GEO RNA-seq study

Up-regulated or higher (250):
Asb11, Psma4, Impdh2, Eci2, Ddx24, Rhou, Gnl3, Mt1, Ubxn4, Bex1, Psmd8, Hnrnpf, Pa2g4, Gm10309, Cnppd1, Myo18b, Cdkn1a, Ddx21, Brix1, Sod1, Sbds, Trim63, Hnrnpm, Tmem87b, Il6ra,
Mphosph10, Smndc1, Vcp, Tango2, Adamts9, Ybx3, 6430548M08Rik, Agt, Rora, Egln3, Anp32b, Pla2g12a, Larp1, Ddx18, Rabac1, Psmc1, Scaf11, Aen, Snrnp48, Phip, Sars1, Lgals8, Hgs, Txnl1, Mcmdc2,
Trim54, Ucp3, Taf1d, Myo18a, Vcf1, Psmb5, Tbc1d17, Tardbp, Fubp1, Tubb4b, Hspa5, Ctxn3, Lrrc58, Ing1, Adrm1b, Cimip2a, Eif2b1, Psma5, Adrm1, Pfdn2, Mlycd, Psma2, Ctsl, Polr1g, Psmb4,
Mfap1a, C1qbp, Eprs1, Dnajc2, Mfhas1, Acbd3, Nap1l1, Washc2, Ctsd, Psmd1, Trp53inp1, Uggt1, Prpf6, Sox4, Psmd2, Tbrg1, Ubqln1, Spryd7, Npm1, Oga, Psmd12, Sgip1, Matcap1, Malsu1, Pnn,
Ptges3, Abcb1b, Tmem37, Eif4ebp1, Usp1, Selenos, Retreg1, Atf4, Fbxo32, Polr1a, Tbc1d15, Keap1, Exosc1, Ppp1r15a, Nol3, B3gnt9, Arvcf, Ubc, Nmt1, Zrsr2-ps1, Anapc16, Eif1, Aamp, Psma7, Gm8797,
Rad23b, Smarce1, Tigd2, Ddi2, Zwint, Psmb1, Naa25, Atp1a2, Eif3a, Arid5a, Sqstm1, Tacc2, Rab12, Psmc2, Srp68, Ubr3, Cebpd, Ank3, Gtpbp4, Rheb, Mt2, Stt3b, Psmd4, Ctla2a, Sdc4,
Rif1, Gps2, Hectd1, Pnpla8, Nop14, Psma6, Ggnbp2, Nt5c3, Gclm, Dpm1, Nploc4, Ivns1abp, Musk, Chd7, Flnc, Eif3e, Ube2i, Rpl10, Ube4a, Slc39a14, Psmd14, Acot2, Ehd3, Yy1, Bet1l,
Akap8l, Nub1, Psmc6, Mtmr14, Slc25a34, Npc1, Fdft1, Map1lc3b, Mknk2, Tsr1, Sar1a, Cct2, Fbxo31, Noct, St3gal5, Gfer, Dda1, Eif5b, Dnajb2, Las1l, Ubb, Ankrd33b, Ptp4a1, Zfas1, Rab11b,
Zpr1, Mustn1, Cnksr1, Psmd7, Slc43a2, Wdr31, Zfand5, Psmd11, Nsfl1c, Eif3j2, Ssu72, Sesn1, Ip6k3, Rmc1, Plaa, Mybbp1a, Akap12, Hspb1, Vps72, Tmem184a, Rab2a, Ftsj3, Hmgb2, Acss1, Nucleolin,
Rnmt, Prob1, Cry2, Ankrd2, Eif3g, Pi4k2a, Ddx27, Bnip3, Mocs1, Utp11, Dnttip2, Psmb3, Eif4b, Zrsr2, Ubr4, Pim1, Hsp90ab1, Usp14, Prrc1, Gucd1, Clip1, Dusp26, H3f3b, Spcs2, Tfdp2

Down-regulated or lower (250):
1700025G04Rik, 9330159F19Rik, Abca8a, Abca8b, Abcd2, Abi3bp, Acta1, Actc1, Add3, Adora1, Ak1, Akap6, Ampd1, Angpt1, Angptl1, Ank1, Aplp2, Apobec2, App, Atp1b1, Atxn1, Bhlhe40, Bicc1, Bpgm, C1qtnf9,
Ca3, Cacna1s, Cacnb1, Calm1, Calm2, Camk2a, Casq1, Castor2, Cav1, Cavin1, Cavin2, Cc2d2a, Ccdc80, Ccnd2, Cdh13, Cdkn1c, Cep20, Chodl, Cilp, Ckmt2, Clcn1, Cntln, Col1a1, Col1a2, Col5a2,
Col6a3, Col8a1, Commd1, Coq7, Cox7a1, Crip1, Csf1r, Cxcl12, Ddit4l, Ddr2, Deptor, Dhrs7c, Dpt, Dpysl3, Ebf1, Ecm2, Eepd1, Egflam, Ehd2, Eif2ak1, Eno3, Enpp2, Enpp4, Hlf, Epb41l2,
Esr1, Etl4, F13a1, Fabp5, Fam131b, Fbln2, Fcrl2, Fhl1, Fitm1, Flrt2, Fmod, Fnip1, Fsd2, Gas1, Gbp7, Cycs, Gm2a, Gng11, Golim4, Gpd1, Grn, Gsn, H2az1, Hba-a2, Hbb-bs,
Hjv, Hras, Ibtk, Idh3a, Ifi203, Igf1, Igfbp5, Isoc1, Itgb1bp2, Itih5, Itm2a, Itpr2, Kank2, Kcnb1, Kcnc1, Kcnj8, Kitl, Klhl31, Lama2, Laptm4a, Ldb3, Ldha, Lgals1, Lpar1, Lpp,
Lrrfip1, Lrtm1, Lsp1, Ltbp1, Maf, Mb, Mef2c, Metrn, Mettl21e, Mfap5, Mgl2, Mkx, Mme, Mndal, Myl1, Mylk4, Mylpf, Myof, Naalad2, Nav1, Ndn, Ndufaf5, Ndufb8, Ndufc1, Nexn,
Nfib, Nid1, Nme7, Nptn, Nrp1, Ogn, Ola1, Orai1, Oxct1, Padi2, Palld, Pard3b, Parp3, Pcolce2, Pcsk6, Pcyox1, Pde4a, Pdp1, Pds5b, Pgm2, Phka1, Phtf2, Pi16, Pitpnc1, Plcd4,
Plpp3, Plxdc2, Pmepa1, Podn, Ppa2, Ppm1l, Ppp2r3a, Prkag3, Prrx1, Ptgfr, Ptms, Ptp4a2, Ptprb, Ptprd, Ptprg, Ptprm, Ramp1, Rasgrp3, Reep1, Rgs5, Rnf11, Rnf128, Rnf150, Rtn4, Scd1,
Schip1, Scn4b, Sdc2, Sema3c, Serpine2, Serpinf1, Sh3bgr, Sh3kbp1, Slc37a4, Smoc2, Smox, Smtnl2, Snrpn, Sobp, Sparcl1, Sphk2, Sspn, St3gal6, Steap3, Stim1, Stmn2, Sumf2, Syn3, Synm, Synpo2,
Sypl2, Timp2, Timp4, Tln2, Tmem109, Tmem233, Tmem64, Tmod4, Tmtc1, Tpi1, Tpm1, Trak1, Trdn, Trim7, Trp53inp2, Tshz2, Tspan13, Tspan7, Tstd2, Vim, Wdr59, Wfdc1, Wls, Zfand6, Zfp503

Gene list: Paeonia Lactiflora Wasting Donwnregulations GSE147613 1
Study: GSE147613
